Organism: Homo sapiens
Source: Harmonizome dataset LINCS L1000 CMAP CRISPR Knockout Consensus Signatures
Set type: gene perturbation
Association: gene-gene associations by differential expression of gene A following perturbation of gene B
Measurement: gene expression by L1000 assay

Increased expression (250):
RPS4Y1, LTF, MAL, FABP7, PLK1, HLA-DQA1, SLPI, EIF1AY, COG7, CSTA, PEG3, ARHGDIB, TFPI2, WDR7, KCTD12, ARMCX2, NRN1, SSBP2, ADO, APOD, FABP5, KRT14, ICAM2, ITM2A, COX7A1,
BPIFA1, TACSTD2, IPO13, PLBD1, SCEL, ARHGEF6, MRPL23, ALDH1A3, SORL1, POLR2L, SLC39A8, CPVL, SRPX, SLC1A1, RSL1D1, NR2F2, KDM5D, C7, STK39, SLC4A4, DDX11, RETREG1, BPHL, FN1, PADI2,
NDRG2, CARHSP1, ATP5MC2, CORO1A, SIVA1, CYB5A, PPP1R3C, MT1HL1, CRYBG1, TARBP1, CHI3L2, TNFSF10, MUC5B, FEZ1, H2AZ2, GALNT6, RAB33A, RFC2, PTGES, C1orf54, F2R, DDX3Y, PRRG4, CYP1A1, MPC1,
PMP2, MRPS33, PECR, NME4, DCHS1, UGP2, EMP2, GYPC, NFKB2, MYCN, NUDT9, SERPINB2, TMEM45A, ENG, STATH, SOBP, MRPL17, ANK3, RNF167, RPS14P3, CD1E, SOX10, HOPX, LDHA, IFITM3,
POLR2I, CRK, LPAR6, AQP4, NME5, ACTA2, TNFAIP3, CD59, KRT6A, MRPS28, PRKCQ, DPYD, GPRC5A, RNASE6, MGP, SNHG32, AKAP12, IL2RG, CNPY3, FGFBP1, GPSM3, MUC5AC, RPS5, THYN1, ANG,
TCTN1, SFTPA2, MSMB, DEFB1, LAGE3, SPRR1B, ACOX2, QKI, SIX1, CTDSPL, GRB14, SOAT1, ZIC1, LEPR, SELENOW, PITX3, GNE, VKORC1, TIMM8B, NDUFA3, NMU, FIS1, IFITM2, TSPAN31, FAM162A,
MT1E, SLC2A10, MSMO1, CXCL12, RPA3, CD52, ENC1, ANXA6, PAN2, TMSB15A, ATP6V1F, MLF1, HTRA1, FBXO11, ICAM3, CLEC11A, ADK, NELL1, MAN1C1, KLHL27, TMEM255A, MCAM, RNH1, S100A8, ALOX5AP,
MYLK, CRIP1, OXA1L, HIRIP3, MRPS16, DEGS1, CRYAB, ELOVL5, ARHGAP15, NVL, STYXL1, MT1H, IMPDH2, MAOA, S100B, ALDH9A1, SLC26A2, BAX, ESD, NUBPL, SNX7, EFEMP1, GNAI1, COX17, CTNNAL1,
ARMCX1, OTULINL, BCL11B, MYCL, BEX4, FST, RELN, ZNF91, LIPT1, POMZP3, CAPN3, FSCN1, SOSTDC1, CD48, SRPRA, ID3, TAF10, ID4, EGR2, EAPP, NPTX2, LCP1, TFPI, PIGP, WWTR1,
SLC25A16, OSBPL1A, PTGER4, ZNF277, JAM3, CRELD2, ABCA8, WFDC2, FXYD2, TXNL4A, MAGEH1, COBL, SF3A2, RGS10, MDH1, ALCAM, HPRT1, IFT52, CCDC91, GMFG, REEP1, GOLT1B, SELL, CD1A, KLF9

Decreased expression (249):
CHAC1, S100A4, SERPINA1, ASS1, XIC, XPO7, TMEM158, MAGEA3, CLU, SPINK1, IFI27, TXLNA, REG1A, GRIA2, MTCL1, DDX3X, GMPR, KRT19, RSAD2, SERPING1, OGT, GBP1, PLXNC1, CTSB, LOXL1,
IDO1, AKR1C3, LGALS4, MMP11, CXCL11, HEPH, STC2, GBP2, TNS3, DAAM2, TPBG, REG3A, ISG20, BMP4, EIF2S3, RIN2, ASPH, LYN, CXCL9, BTBD3, SLC7A1, KRT8, ATF3, TBX3, OSBPL10,
GCH1, TGIF1, CXCL10, EPCAM, KRT18, COL5A1, GREM1, PSAT1, EEF1A2, SLC7A5, CPA3, LY6E, IFI6, CASK, MMP12, PFKFB3, MAP7, FBLN1, CDKN2A, FOXF2, OLFM4, LGR5, PPFIA1, SLC6A8, SLC30A1,
CDH17, HNRNPH1, APOB, SDC3, ATP6V1B2, ACKR3, AMIGO2, NCOA2, LPIN2, GPNMB, COL6A2, MX1, NBPF10, PCK1, CDC42EP3, SIK1, CERK, ANKRD11, TLE1, LRP8, MBOAT7, GNG11, FZD5, PCP4, FNDC3B,
RNF6, SLCO4A1, HSPB1, ACSL5, MN1, PNISR, DDAH1, ZMIZ1, SCD, CXCL13, RCAN1, ALDOB, SST, CRISPLD2, HLA-B, CASP2, TARS1, PRKDC, PLXNA1, MXRA5, FBXL12, CD38, JUND, SULF1, MMP3,
CEBPB, RAP2B, DHRS11, CCL8, PDZRN3, ETS2, SMC1A, MEIS1, ANGPTL2, HOXA10, CTSZ, KDM6A, HSPB8, MAN1A1, PLPP2, ITGA6, NTRK2, DRAM1, FKBP9, ASNS, MX2, TBL1XR1, ATP1B1, TENT4A, MICAL2,
WWC3, GABRE, TYMS, HLA-C, QPCT, DEFA5, APLP2, VEGFA, WT1, MME, CHD7, MMP2, RAI2, LOXL2, HS2ST1, BTG3, MDK, GARS1, ABCB6, COL4A5, REG1B, TOB1, OAS3, ACADVL, ZDHHC17,
APOC3, SPON2, OSR2, AGAP1, R3HDM4, KANK1, CTSL, CHKB, LUC7L3, CNN3, CTBP2, ARHGEF18, SLC7A11, RBM34, ZZEF1, MUC13, XK, PCMTD2, PLAU, SPINT2, SLC2A5, TFRC, MITF, CTSK, DLX5,
POLR2D, E2F3, AIM2, F13A1, SLC24A3, IFIT3, COL15A1, SLC39A14, GPX2, LGALS3BP, VCL, COL5A2, KIAA0232, SPP1, AOPEP, PLCB1, SIAH2, CHERP, ZFAND6, TAP1, MERTK, RALBP1, LSS, USH1C, AOC1,
STX3, CDK8, ACTB, TRANK1, PAFAH1B1, XAF1, VPS72, PIR, PALM, CHN1, ALAS2, PLS3, MED13, GNA11, CDC34, KANK2, KRT23, PDGFRL, KRT20, COL10A1, ZBTB35, DMTN, EIF4G3, NLRP2

Gene list: HTR4
5-hydroxytryptamine (serotonin) receptor 4, G protein-coupled. This gene is a member of the family of serotonin receptors, which are G protein coupled receptors that stimulate cAMP production in response to serotonin (5-hydroxytryptamine). The gene product is a glycosylated transmembrane protein that functions in both the peripheral and central nervous system to modulate the release of various neurotransmitters. Multiple transcript variants encoding proteins with distinct C-terminal sequences have been described. [provided by RefSeq, May 2010] (NCBI Entrez Gene Database, 3360)
Link: https://ncbi.nlm.nih.gov/gene/3360
